Organism: Homo sapiens
Source: Harmonizome dataset Carcinogenome Chemical Perturbation Carcinogenicity Signatures
Set type: small molecule perturbation
Association: gene-small molecule perturbation associations by differential expression of gene following small molecule perturbation
Measurement: gene expression by L1000 assay

Increased expression (30):
CXCL2, PLS1, NFIL3, SNAP25, PMM2, RELB, CHN1, SMIM40, TREM1, POLE2, IKBKE, CHMP6, SFTPB, NR3C1, P4HTM, KIF20A, GDPD5, BAMBI, CYCS, KIF5A, GPATCH8, LMO7, NPDC1, SNAP91, BAG3,
UBE2A, EMID1, TIAM1, LMCD1, GPER1

Decreased expression (22):
- LDHD (lactate dehydrogenase D)
- VAT1 (vesicle amine transport 1)
- ZNF586 (zinc finger protein 586)
- PRPF4 (pre-mRNA splicing tri-snRNP complex factor PRPF4)
- HSD17B11 (hydroxysteroid 17-beta dehydrogenase 11)
- IDH1 (isocitrate dehydrogenase (NADP(+)) 1)
- PECR (peroxisomal trans-2-enoyl-CoA reductase)
- IARS2 (isoleucyl-tRNA synthetase 2, mitochondrial)
- HMG20B (high mobility group 20B)
- AZGP1 (alpha-2-glycoprotein 1, zinc-binding)
- DNM1L (dynamin 1L)
- HSPA8 (heat shock protein family A (Hsp70) member 8)
- SNX11 (sorting nexin 11)
- RFC2 (replication factor C subunit 2)
- STX4 (syntaxin 4)
- CNDP2 (carnosine dipeptidase 2)
- GDF15 (growth differentiation factor 15)
- GNAS (GNAS complex locus)
- FRMD4B (FERM domain containing 4B)
- MTERF3 (mitochondrial transcription termination factor 3)
- ITGAE (integrin subunit alpha E)
- ACAA1 (acetyl-CoA acyltransferase 1)

Set: CRCGN014_HEPG2_3H:N03
1,2-dibromoethane 39.2 um perturbation at 3 h in HEPG2 (Carcinogenome)
